Organism: Homo sapiens
Source: Enrichr library LINCS L1000 Chem Pert
Set type: genes differentially expressed after treatment with a drug or compound
Resource: https://clue.io/

Up-regulated or higher (93):
ABCD3, ADRA2A, ALDH18A1, ALDH4A1, AMDHD2, ANGPTL2, AP1M2, AP2S1, APOE, AQP1, ARHGAP28, ARRB2, ATF1, ATP11A, ATP1A1, ATP5F1D, ATXN10, AURKA, BAHCC1, BATF, BCR, BTBD3, C11orf71, C1QB, C6orf62,
CACNG4, CACNG5, CALD1, CALU, CAPN10, CARMIL1, CAV1, CAV2, CCDC59, CCDC81, CCR9, CDC14B, CDH6, CELP, CENPS, CEP72, CHD8, CHMP1B, CLDN7, CNPY2, COL1A1, COL6A1, DRD2, DSG2, EDA,
EHD1, EMC7, EPS15, EPS8L1, GOLGA1, GPR107, GRM5, H2AC11, HADHA, HIF3A, HLA-DRA, HNF4G, HNRNPH3, JPT2, KCNK10, KRT31, LAP3, LILRA6, NABP1, NOS3, NOX4, OR2B2, PHKB, PKP3, POU5F1P4,
PPP1R17, PRCP, PRELP, PWP1, RAD50, REG1CP, RNGTT, SGF29, SMYD3, SNX6, SYK, TAF1A, TBXA2R, TRAPPC3, TSKU, UBE2C, UBQLN2, ZNF512B

Down-regulated or lower (56):
ABCC8, ABCG1, ALX4, ANKRD12, ASPN, ATXN7L1, BHLHE40, BNIP3L, BSPRY, CACNB2, CAT, CCN2, CD4, CD81, CEBPB, CENPC, CERS6, CLN3, CNMD, CORO2A, CRISP3, CTSD, DDX3X, DICER1, DNMBP,
EGFR, EML3, EP300, GDF10, HGFAC, HOXD10, HSD17B12, HSPH1, IGFBP1, IGFBP6, ITGB4, KDR, LPGAT1, LYRM1, MAP2K2, MVB12B, NFKBIA, NPEPL1, NPRL2, PFKL, PHGDH, PLS1, RETREG2, RFC2, RPL39L,
RUVBL1, SLC75A1, ST8SIA2, TMEM109, TRIB1, ZNF586

Set: CPC004 PC3 6H-digoxin-10.0
